# CRCGN010_HEPG2_24H:D03

Organism: Homo sapiens
Source: Harmonizome dataset Carcinogenome Chemical Perturbation Carcinogenicity Signatures
Set type: small molecule perturbation
Association: gene-small molecule perturbation associations by differential expression of gene following small molecule perturbation
Measurement: gene expression by L1000 assay

hexylresorcinol 10.05 um perturbation at 24 h in HEPG2 (Carcinogenome)

Increased expression (21):
- E2F2 (E2F transcription factor 2)
- HERC6 (HECT and RLD domain containing E3 ubiquitin protein ligase family member 6)
- LPAR2 (lysophosphatidic acid receptor 2)
- JADE2 (jade family PHD finger 2)
- DYRK3 (dual specificity tyrosine phosphorylation regulated kinase 3)
- PACSIN3 (protein kinase C and casein kinase substrate in neurons 3)
- GPER1 (G protein-coupled estrogen receptor 1)
- LCN2 (lipocalin 2)
- P4HTM (prolyl 4-hydroxylase, transmembrane)
- CXCL2 (C-X-C motif chemokine ligand 2)
- MYLK (myosin light chain kinase)
- INPP4B (inositol polyphosphate-4-phosphatase type II B)
- ANO1 (anoctamin 1)
- GPATCH8 (G-patch domain containing 8)
- NENF (neudesin neurotrophic factor)
- CTSL (cathepsin L)
- NUDT9 (nudix hydrolase 9)
- SH3BP4 (SH3 domain binding protein 4)
- BARD1 (BRCA1 associated RING domain 1)
- IFIT1 (interferon induced protein with tetratricopeptide repeats 1)
- NRTN (neurturin)

Decreased expression (15):
LDHD, CCNB2, HERPUD1, HACD3, VDAC1, ZNF586, IARS2, RNF167, TSEN2, PLEKHJ1, EIF5, TLR4, OSTF1, CD58, OXA1L
